Colorectal Cancer Laser-capture microdissected sample GSE74369
Homo sapiens, Enrichr library RNA-Seq Disease Gene and Drug Signatures from GEO

Study: GSE74369
Set type: genes differentially expressed between conditions of a GEO RNA-seq study
Resource: http://www.ncbi.nlm.nih.gov/geo/

Up-regulated or higher (496):
RIC3, CTD-2311M21, ANK3, ANKRD50, RALGAPB, MEAK7, SUPT20H, PLCG2, GRIN2B, NUP93, KCTD12, CCDC144BP, TBCK, TMEM67, CPS1, HM13, ZFP2, TEX2, SMG9, TRERF1, WTIP, KBTBD6, FBXO11, CHD2, PTCHD1,
EI24, LRRC8B, ST8SIA4, XRCC6P4, DHFR2, CERS5, KDM7A, RO60, BMPR1A, ALG14, ATMIN, GCOM1, UHMK1, WHAMMP3, TTC7B, ACVR1C, GAN, CNIH4, SCHIP1, YLPM1, ZNF850, TRIM52, MED13, WDR73, RGS5,
CCND2, ETFDH, SH3TC2, MT-CO1, TTF2, IBA57, CRYBB2P1, KYNU, TXNL1, C5orf63, ZNF195, GON4L, TMEM17, TMX1, CREB3L2, HYKK, RASGRP1, WDR12, GNAI3, PAPOLG, KPNA6, HSDL1, KLF8, UBE2N, ZNF444,
TPCN2, CMSS1, IFI44L, RP11-525E9, HDIP1, LRRC38, ATXN3, AXL, TMOD3, KCNN3, USP49, SCLY, ZMYM2, DRC8, ZBTB41, MAP3K1, SZT2, RFX2, NEK9, LMO7, MTERF1, DNMT3A, C8orf34, TPRG1, GRM7,
INTU, PSG2, ZNF292, FGF23, UNC80, CEP41, EIF5A2, UBE3B, ZNF501, FUS, PPARA, PAQR7, ZNF470, LRRC34, ZNF738, BBS2, MAP4K4, PLB1, C1R, RP11-7D5, ASXL2, EPC1, CCDC88A, ZSWIM3, SLX1B,
CH17-472G23, UGGT1, MAVS, TMEM45A, NUP50, CLK3, DERL2, PHTF1, COL19A1, ZNF320, DENND5B, ATP6AP2, SLC26A5, FTO, RP11-217O12, PLAC8, MTOR, KDM6A, GPM6A, GSTM2, TBC1D8B, KATNBL1, TARS1, ELMO1, PLEKHA7,
GLYATL1, CASC3, PTPN11, DNAH3, STEAP4, TRIP11, BLOC1S6, HRK, GOLM2, PKHD1, PLCE1, EPB42, ZNF433, NFE2, CELP, GRAMD1C, SEMA3D, ITGB3BP, MRPS10, POSTN, KCNC4, CDK13, TSC1, ZNF624, GALNT15,
ARL8B, ETAA1, CCNT1, CNNM2, ENTPD5, REV3L, MGA, UBE2W, HMGCR, NAV1, ZNF514, CBX3, ZNF667, NECAB1, FCRL4, GSTO2, ST6GALNAC3, YARS1, SGCD, ANKRD20A3P, DIO2, PHF20L1, FBXO32, CRIPTO3, RNF213,
PARP1, PGM2L1, PCDHGA10, MT-ND1, UBXN2A, KCNQ5, PRPH2, VOPP1, WDPCP, LAMA1, RSBN1, KPNA5, MCM3AP, FBXO15, SLC48A1, BMS1P1, BARD1, UQCC1, FGF13, SLC4A1AP, NWD1, PAX1, RP11-313J2, ZNF492, FOCAD,
SLC28A3, LUC7L, PLS1, KCNB1, NEB, TYW5, DMXL1, IQCH, RUNX2, ATP5MC2, SLC19A3, MIMS2, SULT1B1, PDS5B, CBX5, PCTP, ITGA11, DCLRE1C, METTL2A, CHORDC1, ARPP19, BEND6, SLC12A6, NIPA2P4, STON1,
NFATC2, HLA-DQA1, CCDC30, PDP2, GADL1, VPS13C, DESI1, RBPJ, XRN1, TAF1D, RAB11A, LPAR4, MKLN1, SLC33A1, ZNF563, PREX2, UBAP2L, PCDH9, LSM8, AKR1B15, SPEN, SVEP1, ATXN1L, RPS2P45, DNAJB4,
AGFG1, LRRC37A2, SMARCE1, TFPI, FNDC3B, SHISA9, SPOP, NOS1, SEL1L, POLR3G, SLC16A14, ZKSCAN2, POLR1D, TTC21A, TAGLN, HSPH1, LRRC27, ANKRD20A8P, SYDE2, SPATA31D4, N4BP2L2, ZPR1, ERCC6, CNTN1, DCC,
NCOR1, TOMM34, RBM26, ALDH2, CCDC57, TTLL3, SUZ12, ZNF302, KIAA1328, EFNA5, KBTBD8, FMO5, SORCS1, CXXC4, HIPK3, SCAPER, ANKRD12, RC3H1, KIAA1210, CYRIA, TTN, RP11-10O17, FARP2, SULF2, GFPT1,
RNF115, PLOD2, LRRK1, RBBP4, LYRM7, CECR7, SINHCAFP3, DDX60L, MTA3, RBM25, GOLGA6L7, RALGAPA2, ESYT2, CEP250, AC010970, NSUN5P1, C10orf67, FAM135B, SCIN, APIP, DOCK7, CPB1, SEMA6A, DEPDC5, TLR7,
ADI1, UBN2, TF, FERMT2, RASEF, NBPF9, DENND4C, VCPIP1, ICE2, ZMAT3, FAM241A, FAM47E, HDHD2, ATP9B, MPRIP, FAM124A, CLSTN2, SNX29, NBEAP1, GFRA1, PLCXD3, BRCA1, GRAP2, EIF2S3, KIF21A,
RBP1, FBXO3, MYORG, MTG2, CCDC80, PPIAL4G, COPB2, PPARGC1A, STAG2, TUBAP2, RSBN1L, AC104389, PCYOX1, FGD4, PARP9, LPGAT1, RUNX1T1, STRBP, CEP97, ELOC, MINDY2, KTN1, MYO10, RMP64, EIF4E3,
FAM227A, TRPM3, ANKRD46, UBAP2, KCNJ2, ZNF562, DCP2, COX15, CNDP1, CAPS2, FRMD4B, FAM156A, PTCD2, PARD6B, FAM204A, ADAM32, GABRP, ARHGAP20, HMGB1, GPR85, DHX36, PDLIM2, NRP2, CD47, IGF2R,
PPP3CA, CAPN2, CCNYL2, MTAP, EFR3B, WDR82, YWHAQ, SERPINF1, RBM33, DPPA4, PEG3, BTBD19, TMEM212, BAG1, ODF2L, ACSL3, NPM1P40, FBXO39, MTRNR2L1, ARHGAP28, RPL14, IQGAP3, ADGRV1, MYT1L, GCNT1,
ZBTB11, SRSF10, SPCS3, ZNF614, DLD, CCNY, CPSF2, HERC2P3, ATP2B4, UBE3A, CYB5R4, SMAD3, ZNF252P, CLMN, TPTE2P6, KLF3, SPTLC2, APOL4, TSC22D2, SFXN5, PDE7A, LRCH3, SEMA5A, FSIP2, BCL11A,
ZFP82, ZNF117, HP1BP3, SH2D4B, NEDD4, ZBTB16, SARNP, MATR3, PDE1C, MTRFR, DBT, MANSC1, REEP1, DAPP1, ZNF549, SLC38A9, LIMS1, MORC4, AMER2, SHC4, TPM3P9

Down-regulated or lower (497):
ABCC9, AC009060, AC013461, AC026248, ACTB, ACTG1, ADAM17, ADAMTS4, ADAMTS5, ADAMTSL3, ADD2, AGO3, AK4, AKAP13, AKAP9, ALDH1L2, ALDH7A1, ALS2, AMPH, ANKLE2, ANKRD30BL, AOPEP, AP003068, AP3S2, AP4S1,
APLP2, APOOL, ARID3A, ARID4B, ARL10, ARL17A, ARMC10, ARPC5, ASB3, ASTN2, ASXL3, ATM, ATP10B, ATP5F1A, ATP5PD, ATRX, ATXN1, AVL9, B2M, BCDIN3D, BEST1, BMPR1B, BNIP3L, BRIX1, BRWD1,
BTBD7P1, BZW1, C12orf43, C15orf40, C2, C2CD3, CA12, CAD, CADM1, CAMK2A, CAPZA2, CCDC144A, CCDC180, CCDC90B, CCL5, CDAN1, CDC27, CDH18, CDH7, CDS2, CEBPZOS, CEP126, CEP152, CEP43, CEP63,
CFAP74, CFL2, CFLAR, CHMP3, CICP27, CLNK, CMC2, CNKSR3, CNPY1, CNR2, COX7B, CREG2, CSTPP1, CTBS, CTTNBP2NL, CUL5, CXADR, CYB561A3, CYB5R3, DAAM1, DBN1, DCBLD2, DDB1, DDR2, DDX19A,
DDX20, DDX6, DGKE, DICER1, DISP2, DNAJB14, DNAJC21, DNAJC27, DNAL1, DNMT1, DNTTIP2, DSEL, DUXAP9, ECPAS, EFHC1, EIF3M, ELF2, ELF3, EMC10, EML6, EMP2, ETFBKMT, ETNK1, EXOSC6, EYS,
FAABTP, FAAP20, FADS3, FAM110D, FAM131A, FAM153B, FAM197Y6, FAM221A, FAM228B, FBXO22, FBXO48, FER, FGF12, FLRT2, FOXK1, FOXP1, FTH1, FTL, FUT8, GART, GATAD2B, GATD1, GBP1P1, GCNT2, GMEB1,
GNRHR2, GOLGA6L5P, GOLGA8IP, GPATCH2L, GPR137C, GPR155, GSPT1, GTF2H5, HAPLN1, HAPSTR1, HDAC2, HELB, HEPACAM, HERC2P5, HERC2P8, HERC6, HIF3A, HMBOX1, HNRNPU, HSP90AA1, IFT88, IGHVII-30-43, IK, IKZF3, IL5RA,
INMT, ITGA3, ITIH5, JADE1, JRK, KANSL1, KCNJ15, KCNK6, KCNMB3, KDELR1, KDM2B, KIAA0930, KIN, KLF6, KLHL28, KLRD1, KRT8, KRTCAP2, L2HGDH, LCMT2, LCORL, LGALSL, LGI1, LMO3, LMOD3,
LPIN3, LPP, LRRC58, LRRC69, LRRFIP1, LYN, MAF, MAFF, MAPK1IP1L, MAPRE2, MARVELD2, MBD5, MCC, MCPH1, MDM2, MDM4, ME2, MED28, METTL21A, METTL3, METTL6, METTL8, MIGA1, MIPOL1, MIR9-1HG,
MKKS, MLPH, MMS22L, MORF4L1, MOSPD2, MPLKIP, MT-ATP6, MT-ATP8, MT-CO2, MT-CO3, MT-CYB, MT-ND3, MT-ND4, MT-ND5, MT-ND6, MTO1, MTRNR2L12, MVP, MYH11, MYO5B, MZB1, NAA15, NAALADL2, NABP1, NAPEPLD,
NBR1, NDUFA5, NDUFA9, NDUFV3, NEU3, NFAT5, NIFK, NKTR, NNT, NOL9, NOPCHAP1, NOTCH4, NPHP3, NR5A2, NRDE2, NTRK2, NUDT3, NUDT4, NUP155, ONECUT2, OPHN1, ORAI2, ORC4, ORC6, OTUD7B,
P3H1, PAN3, PARP15, PBRM1, PBX1, PDE3B, PDE4DIP, PDGFRA, PHC3, PHF6, PHLPP1, PIK3C3, PLEKHA1, PLEKHA3, PLEKHD1, PM20D2, POLE, POLR1A, POLR2J3, PON2, PPARGC1B, PPAT, PPP2R5E, PRKAR2A, PRPSAP1,
PRRG3, PSMA6, PSMB2, PSMC6, PTCD1, PTCD3, PTEN, PTMA, PXDN, RAB3B, RAP1B, RASAL2, RBM47, RBM8A, RCAN1, RCN2, RCSD1, RDH11, REXO1L1P, RGPD5, RILPL2, RIPOR2, RNF125, RNF217, RP11-111M22,
RP11-124L9, RP11-153I24, RP11-192H23, RP11-331G2, RP11-382A20, RP11-44F14, RPAIN, RPAP2, RPL13A, RPL15, RPL21, RPL31, RPL41, RPL7, RPLP1, RPS15A, RPS18, RPS3A, RPS6, RRN3P3, RUNX1, RWDD1, SAR1B, SBF2, SCAMP4,
SCO1, SCRG1, SEC11A, SEC22B, SEC31A, SENP5, SESN3, SF3B2, SFT2D2, SGSH, SHQ1, SKP1, SLC11A1, SLC11A2, SLC12A2, SLC24A2, SLC25A3, SLC25A37, SLC2A4, SLC35A3, SLC35E1, SLC35E3, SLC5A3, SLC9A4, SLCO1A2,
SMAD2, SMAD5, SMG1, SMIM7, SNTG1, SNX22, SOD2, SOX11, SPATA4, SPATS2L, SPG7, SPINT2, SPPL2A, SPRYD4, SREK1, SRGAP2C, SSR1, SSTR2, ST13, ST3GAL2, ST8SIA1, STMP1, STOM, STXBP4, SUPT16H,
SV2C, SYNE1, SYNE3, SYNJ2BP, SYTL2, TACC1, TAOK1, TCF23, TCF4, TFAP4, THEM4, TMBIM6, TMEM106B, TMEM138, TMEM150C, TMEM232, TMEM59, TMEM91, TMLHE, TMSB4X, TMTC3, TNFAIP8, TNFSF13B, TNKS, TNRC6B,
TNS4, TOR1AIP1, TP53BP1, TPT1, TPTEP1, TRIM13, TRIM2, TRIM38, TRIM56, TRIM72, TRMT9B, TSLIG1, TSPAN6, TTLL5, TUBA1C, U2AF1, UACA, UBA6, UBXN7, UFD1, ULK2, UNC5D, USHBP1, USP28, USP32P1,
USP33, USP34, USP53, USP54, USP6, USP8, UTP15, VCAN, VPS13A, VPS53, WFDC1, WIPF2, WNK1, XKR9, XPOT, YIPF6, YTHDC2, YWHAB, ZBTB25, ZC3H11D, ZFYVE21, ZKSCAN3, ZNF121, ZNF2, ZNF234,
ZNF3, ZNF37A, ZNF382, ZNF385D, ZNF431, ZNF493, ZNF530, ZNF559, ZNF585A, ZNF587, ZNF626, ZNF665, ZNF678, ZNF714, ZNF75A, ZNF780A, ZNF785, ZNF791, ZNF83, ZNF839, ZNG1E, ZYG11B
